# Procarbazine-54 mg/kg in Water-Rat-Liver-5d

Organism: Rattus norvegicus
Source: Enrichr library DrugMatrix
Set type: genes differentially expressed in rat or human cells and tissues after a compound
Resource: https://ntp.niehs.nih.gov/drugmatrix/

Up-regulated or higher (294):
Skap2, Mtarc2, Ephx1, Cyp2c6, Ftcd, Igfbp2, Lypla2, Cfi, Icam1, Tomm22, Shfl, Zc3h15-ps3, Hadh, Xylb, Atp6v0b, Mtpn, Pold4, Esd, C13h1orf115, Serpina3c, Tmem134, Ugdh, Atp5mc2, Itih3, Fmc1,
Maf, Tram1, Aldh6a1, Pyroxd2, Ung, Cdh1, Pgam1, Nipsnap1, Fbxo9, Prdx1, Aldh3a2, Klkb1, Grhpr, Gstt3, Alb, Serp1, Paox, Use1, Zfp638, Commd5, Nsun2, Cstb, Dsp, Pnp, Prelid1,
Cdo1, Selenop, Glod5, Itih4, Bet1, Mrpl17, Apoa5, Emc3, Rcl1, Dclre1a, Decr1, Mrps5, Gne, Golga7, Akr1c14, Apoa2, Srd5a2, Capn6, Sf3b2, Pianp, Acaa2, LOC679725, Ptpn21, Lrp11, Fcf1,
As3mt, Slc38a3, Gsta3, Psmb4, Dpys, C2, Rpl10, Nlgn2, Cth, C18h18orf32, Micos10, Lamp1, Clp1, Atp6ap2, Vdac3, Apcs, Churc1, Vps29, Herpud1, Uba2, Copa, Mgmt, Tmed10, Ptgr1, Wdr13,
Slc10a1, Glyatl2, Tspan12, Acsl4, Hypk, Akr1d1, Atp5f1a, Zfand6, Ndufs6, Pah, Rraga, Cept1, Fkbp1a, Sc5d, Sec11a, Hnrnpm, Jade1, Fads1, H1f0, Rab11a, Rbis, Slco2b1, Akr7a3, Timm23, Foxa3,
Dhtkd1, Selenof, Cnot10, Sdhb, Qprt, Stmp1, Lamtor2, Spcs3, Dapk1, Prps1, Timm10, Vdac2, Lrpap1, Npm1, Popdc2, Cnppd1, RGD1561181, Acox2, Hspa8, Sds, Nipsnap3a, Nqo1, St3gal6, Tmem50a, Proc,
Kgd4, Immt, Larp7, Hp, Cyp2c22, Cyb5a, Spp2, Rad23b, Dhrs1, C1qbp, Clta, Hsd17b2, Rnf128, Serpina10, Nfe2l2, Usp5, Mogs, Ivns1abp, Dnaja2, Slc2a2, Cpb2, Mcee, Auh, Gc, Pcbp1,
Serpina7, Mrpl53, Trappc13, Stard7, Cops9, Timm8a1, Acadm, Tgfbr1, Acadvl, Clcn1, Fabp7, Cyp3a18, Rpl23, UGT1A6, Stradb, Upb1, Comt, Ndufa5, Hprt1, Ei24, Rnase4, Ugp2, Tmem183a, Rmnd5a, Fmo5,
Slc30a9, Cops4, Cycs, Calm2, Sdcbp, Afg3l2, Rpl6, Sdhd, Cdk9, Ccs, Cenpi, Sub1, Lgals8, Cpt1a, Wbp2, Krcc1, Cmc1, Gys2, Thada, Mrfap1, Ddx27, Rps3a, Depp1, HIST1H4B, Sorbs1,
Tcp1, Ndufs2, Plpbp, Rps8, Cyp1a2, Sypl1, Mrps33, Erlin1, Hmgb1, Hmga2, Ywhah, Hnrnpk, Cdv3l1, Fez2, RGD1564906, Farsb, Manba, Abhd14b, HSD3B, Higd2a, Ndufb11, Akap4, Arg1, Rps6, Rps7-ps20,
Psme1, Ufsp2, Rheb, Mat2b, Mdh2, Btf3, Chmp5, Tacr1, Atp6v1f, Aadac, Phb2, Cyp7a1, Kansl2, Cyp2e1, Bzw1, Dlc1, Pacc1, Ppp1cb, Mtarc1, Mat1a, Selenoh, Arf4, Cib1, Clu, Pabir1,
Gsr, Slc37a4, Itpa, Rps19, Dmac1, Ccl22, Sar1b, Tsen34, Dusp7, Rps17, Abcb11, Cisd1, Pum3, Sephs2, Pbld1, Bri3, Myo1b, Stbd1, Snx3

Down-regulated or lower (306):
Abcc6, Acadl, Acads, Acly, Acp2, Acsl1, Acss2, Acta2, Acyp1, Adh1c, Adipor2, Adra2b, Adtrp, Agpat2, Aif1, Alas2, Amacr, Anapc2, Apoa1, Apoc1, Apoe, Araf, Arap1, Asgr1, Asic3,
Tat, Atp2b1, Atp5f1c, Atp5f1d, Atp5mf, Atp5po, Avpr1a, Azgp1, Baat, Bach1, Bkgd, Bmal1, Brd2, Bsg, Btg2, C1qa, C1qb, C4bpa, C9, Ca3, Canx, Cbs, Ccl6, Cd302, Cd74,
Cdc50a, Cdip1, Ces1c, Chdh, Chka, Cideb, Clec4f, Col18a1, Copb2, Copz1, Cox5a, Cox7b, Cp, Creg1, Creld2, Crem, Crot, Csad, Csrp1, Ctsc, Ctss, Cxxc5, Cyp2a2, Cyp2c11, Cyp2f4,
Cyp4f6, Cyp51, Dcxr, Ddx6, Desi2, Dgat2, Dmgdh, Dnajc3, Dnase1l3, Uox, Dohh, Echs1, Eef2, Egfr, Ehhadh, Enpp3, Erp29, Ethe1, F10, Fabp1, Fahd2a, Fam162a, Fasn, Fbp1, Fbxw5,
Fcna, Fetub, Fgb, Flna, Fos, Fth1, Fyttd1, G0s2, G6pc1, Gadd45a, Gamt, Gbe1, Gck, Gckr, Gda, Gdi2, Gjb1, Gk, Gls2, Gnmt, Gsta2, Hal, Hao2, Helz2, Hmgn1,
Hrg, Hsd17b10, Hsd17b6, Hspa5, Idi1, Igfbp3, Inmt, Insig2, Irf2bpl, Isca2, Katnbl1, Kcna2, Kdelr1, Khk, Klf9, Kmt2b, Kynu, Lamp2, Lcat, Ldha, Ldhal1, Ldhd, Lhpp, Lman1, LOC100125365,
LOC120101643, LOC366772, Lrp1, Lyar, Macroh2a1, Mal2, Manf, Map2k5, Mbl1, Med1, Med11, Mgst1, Mif, Mpp1, Mpst, Mrpl15, Mrpl18, Mrps23, Msmo1, Msrb1, Mst1, Mvd, Mxd4, Myh9, Ndufb10,
Ndufb7, Ndufb8, Ndufv2, Nedd4, Nedd8, Nfib, Nherf1, Ninj1, Nit1, Nr1h3, Nrep, Nsdhl, Oas1k, Orm1, Osgin1, Otc, P4hb, Papss2, Pck1, Pdia3, Pdia4, Pdia5, Pdlim5, Pemt, Pfkfb1,
Pgap2, Pgap6, Pgk1, Pgrmc1, Pgrmc2, Pigr, Pklr, Plg, Pmvk, Pnrc1, Pon1, Pon2, Ppdpf, Ppp1r3c, Prdx2, Prdx4, Prodh2, Prph, Psma4, Psma5, Psmb3, Psmb7, Psmc2, Psmd4, Pts,
Pttg1ip, Pxmp2, Pxmp4, Rai14, Rarres2, Rbm8a, Rdh11, Retsat, RGD1309362, RGD1563521, RGD1565157, Rida, Rnaset2, Rpl10a, Rpl32, Rps11, Rps15, Rps20, Rpsa, Rrp7a, Sdc2, Sdf2l1, Sec22b, Septin9, Serpina3m,
Serpina3n, Serping1, Sert1, Shmt2, Sigmar1, Slc22a1, Slc22a18, Slc22a7, Slc25a25, Slc25a30, Slc27a2, Slc34a2, Slc46a1, Slc66a2, Smad5, Sod1, Son, Sparc, Spon2, Srd5a1, Ssr3, Stac3, Stmn1, Stt3b, Sult1a1,
SULT1C1, Sult1e1, Sult2a1, Tagln2, Tars1, Tln2, Tmbim6, Tmem14c, Tmem150a, Tmem176a, Tmem205, Tmem53, Tmem97, Tollip, Tsc22d1, Tsku, Tst, Tubb4b, Txn1, Tyrobp, Ugt2b15, Uqcc2, Vkorc1, Vtn, Wbp1l,
Wfdc2, Ybx1, Yipf1, Zfp260, Zfp36l1, Znrf1
